Gene list: CPC004 HCC515 6H-cgp 57380-10.0
Species: Homo sapiens
Database: Enrichr library LINCS L1000 Chem Pert
Set type: genes differentially expressed after treatment with a drug or compound
Resource: https://clue.io/

Up-regulated or higher (51):
AP2S1, GP9, SMIM7, ZZEF1, UBE2C, ADCY2, ERG, CLCN6, ZNF84, ELOC, SLC27A3, DICER1, DEFB1, C2CD5, ERLIN1, ZRSR2, ZNHIT1, OR2B2, TRAM2, CDH3, GORASP2, WNT7A, ZSCAN12, ADRB3, BTN2A1,
DGKE, ZSCAN16, PHKB, ASRGL1, H2BC8, GRID2, ZP2, IMPG2, NMT1, ZYX, DTL, POLR1HASP, WSB2, CASP10, ZPBP, ATXN1, TRIM13, APOE, CBLB, MVB12B, ZNRF4, ZNF93, CDH9, CTBP2, IRF5,
ZNF839

Down-regulated or lower (40):
- ACO2 (aconitase 2)
- ANAPC5 (anaphase promoting complex subunit 5)
- ANKRA2 (ankyrin repeat family A member 2)
- ARHGAP25 (Rho GTPase activating protein 25)
- ARID1A (AT-rich interaction domain 1A)
- ARID4B (AT-rich interaction domain 4B)
- ARL4C (ARF like GTPase 4C)
- ARPP19 (cAMP regulated phosphoprotein 19)
- ATXN7L1 (ataxin 7 like 1)
- BMAL1 (basic helix-loop-helix ARNT like 1)
- BTF3 (basic transcription factor 3)
- C6orf62 (chromosome 6 open reading frame 62)
- CAPNS1 (calpain small subunit 1)
- CCHCR1 (coiled-coil alpha-helical rod protein 1)
- CEP135 (centrosomal protein 135)
- CFLAR (CASP8 and FADD like apoptosis regulator)
- CPOX (coproporphyrinogen oxidase)
- DBI (diazepam binding inhibitor, acyl-CoA binding protein)
- DDR1 (discoidin domain receptor tyrosine kinase 1)
- DOCK6 (dedicator of cytokinesis 6)
- DPT (dermatopontin)
- ELF4 (E74 like ETS transcription factor 4)
- EML3 (EMAP like 3)
- ENSA (endosulfine alpha)
- EPS8L2 (EPS8 signaling adaptor L2)
- ESR1 (estrogen receptor 1)
- FAM120A (family with sequence similarity 120 member A)
- GNG11 (G protein subunit gamma 11)
- GNPDA1 (glucosamine-6-phosphate deaminase 1)
- HNRNPH2 (heterogeneous nuclear ribonucleoprotein H2)
- HSPH1 (heat shock protein family H (Hsp110) member 1)
- ITIH4 (inter-alpha-trypsin inhibitor heavy chain 4)
- MELK (maternal embryonic leucine zipper kinase)
- OXA1L (OXA1L mitochondrial inner membrane insertase)
- PCLAF (PCNA clamp associated factor)
- PTGER4 (prostaglandin E receptor 4)
- RAI14 (retinoic acid induced 14)
- TOX4 (TOX high mobility group box family member 4)
- XBP1 (X-box binding protein 1)
- ZNF821 (zinc finger protein 821)
